lansoprazole-6009
Homo sapiens, Harmonizome dataset CMAP Signatures of Differentially Expressed Genes for Small Molecules

Set type: small molecule perturbation
Association: gene-small molecule associations by differential expression of gene following small molecule perturbation
Measurement: gene expression by microarray

Increased expression (97):
COPG2IT1 SUGP1 SRR TAOK2 TRIM3 BAIAP3 PCDHB13 BAZ2A SGCG ADAP2 GPLD1 NPAS1 COL1A1 EPHX2 ALDH1A3 FBXO11 RAB36 RAD54L2 FOXP3 NECTIN3 IFT27 SHOX2 MYL4 HS3ST3A1 SLIT2
NEURL1 STK11 KLK1 PQBP1 CFHR4 CBLIF BICDL1 CHRNA9 FUT2 SOS2 LCMT2 PPARA PML SKIC8 MPP3 GIT2 MRTFA CYP1B1 LTBP4 SLC9A1 TFAP2B RRBP1 ZNF407 OPRK1 ANGEL2
RUNX1 ARHGEF6 RSU1 S100A2 TRD CYP1A1 GRPR ADGB ERO1A FAXDC2 MARK4 ETV4 FAM174B ACBD4 CNTFR DLX2 CACNB1 ADAM5 ZNF442 SOAT2 TPMT PRRC2B NFATC1 YTHDC1 MIIP
FAM186A KANK1 POLM RCHY1 AP4E1 ARC ZFTRAF1 CEACAM6 SRRT PLD1 SIRT5 S100A8 RPL23AP32 LYL1 PBXIP1 POU2F2 CREBBP MMP25 CD47 NMBR ZFP64 CEP164

Decreased expression (99):
ACTA1, SLC67A1-AS, IL1RAPL2, C14orf132, USP27X, PIGQ, NAG18, HOXD11, MMP2, C9orf40, CHRM3, GASK1B, OTUB2, OPRPN, THNSL2, RNASE2, GFPT2, ABHD18, PDE8B, NRGN, RIMBP2, TRMT9B, ZNF365, GPC3, FKBP10,
TMC5, TMEM209, ONECUT2, F3, LPAR3, OAS3, MTCP1, IFITM1, AMT, PCOTH, RBFOX1, PRPH, NKX3-2, SRD5A3, ARRB1, THRAP3, SLC22A14, IFT140, ADAM23, DYSF, ZFP37, CSF1R, ALPK1, CA5BP1, DGAT1,
FAM131A, SCAI, UPK2, KANSL1L, GPX2, VGF, CLN6, IFI6, KCNC1, TM6SF1, GNG4, CCP110, SOX12, GMPR, PREX2, SCGB2A2, POM121, TENT5C, SPRR2B, GABRR2, DHRS3, AFAP1, C5AR2, TAGLN3, LRFN3,
CARTPT, SLC2A11, H2AC13, CRLF1, LOC729164, WFDC2, TAF4B, TM7SF3, IRF9, CAPN5, CRIP1, CD82, CCDC88C, TFAP4, IFIT1, ABCC2, GLS2, CDADC1, WDR4, STEEP1, LRRC37A2, SPINK5, H2AC14, POLH
